meclozine-3285
Homo sapiens, Harmonizome dataset CMAP Signatures of Differentially Expressed Genes for Small Molecules

Set type: small molecule perturbation
Association: gene-small molecule associations by differential expression of gene following small molecule perturbation
Measurement: gene expression by microarray

Increased expression (97):
- ACP3 (acid phosphatase 3)
- ALDH4A1 (aldehyde dehydrogenase 4 family member A1)
- AMOTL2 (angiomotin like 2)
- APBA1 (amyloid beta precursor protein binding family A member 1)
- ARHGEF2 (Rho/Rac guanine nucleotide exchange factor 2)
- ARTN (artemin)
- ASNS (asparagine synthetase (glutamine-hydrolyzing))
- ATF3 (activating transcription factor 3)
- BTBD8 (BTB domain containing 8)
- C14orf93 (chromosome 14 open reading frame 93)
- CBFA2T2 (CBFA2/RUNX1 partner transcriptional co-repressor 2)
- CCNG2 (cyclin G2)
- CD52 (CD52 molecule)
- CD55 (CD55 molecule (Cromer blood group))
- CD70 (CD70 molecule)
- CDC25C (cell division cycle 25C)
- CDC42EP1 (CDC42 effector protein 1)
- CEBPB (CCAAT enhancer binding protein beta)
- CHAC1 (ChaC glutathione specific gamma-glutamylcyclotransferase 1)
- CLCN7 (Cl-/H+ antiporter 7)
- COL3A1 (collagen type III alpha 1 chain)
- CORO7 (coronin 7)
- CPS1 (carbamoyl-phosphate synthase 1)
- DDIT3 (DNA damage inducible transcript 3)
- DDIT4 (DNA damage inducible transcript 4)
- DEPDC5 (DEP domain containing 5, GATOR1 subcomplex subunit)
- DNAH17 (dynein axonemal heavy chain 17)
- DNMT3A (DNA methyltransferase 3 alpha)
- DUSP10 (dual specificity phosphatase 10)
- DUSP9 (dual specificity phosphatase 9)
- EHD1 (EH domain containing 1)
- F13A1 (coagulation factor XIII A chain)
- FANCA (FA complementation group A)
- GABRB2 (gamma-aminobutyric acid type A receptor subunit beta2)
- GAP43 (growth associated protein 43)
- GNAT2 (G protein subunit alpha transducin 2)
- GPR85 (G protein-coupled receptor 85)
- GTPBP2 (GTP binding protein 2)
- HOXA10 (homeobox A10)
- HOXB2 (homeobox B2)
- HPGDS (hematopoietic prostaglandin D synthase)
- ICAM1 (intercellular adhesion molecule 1)
- IFIT1 (interferon induced protein with tetratricopeptide repeats 1)
- INHBE (inhibin subunit beta E)
- IRF2BP1 (interferon regulatory factor 2 binding protein 1)
- KCNJ5 (potassium inwardly rectifying channel subfamily J member 5)
- KIT (KIT proto-oncogene, receptor tyrosine kinase)
- KLF12 (KLF transcription factor 12)
- LDLRAD4 (low density lipoprotein receptor class A domain containing 4)
- LMTK2 (lemur tail kinase 2)
- LTB (lymphotoxin beta)
- MAP1B (microtubule associated protein 1B)
- MAP2K5 (mitogen-activated protein kinase kinase 5)
- MAPKAPK2 (MAPK activated protein kinase 2)
- MDM4 (MDM4 regulator of p53)
- MR1 (major histocompatibility complex, class I-related)
- NF2 (NF2, moesin-ezrin-radixin like (MERLIN) tumor suppressor)
- NUPR1 (nuclear protein 1, transcriptional regulator)
- OVGP1 (oviductal glycoprotein 1)
- PCK2 (phosphoenolpyruvate carboxykinase 2, mitochondrial)
- PIGR (polymeric immunoglobulin receptor)
- PPM1E (protein phosphatase, Mg2+/Mn2+ dependent 1E)
- RANBP10 (RAN binding protein 10)
- RASA3 (RAS p21 protein activator 3)
- RELB (RELB proto-oncogene, NF-kB subunit)
- SFI1 (SFI1 centrin binding protein)
- SH3TC1 (SH3 domain and tetratricopeptide repeats 1)
- SLC1A4 (solute carrier family 1 member 4)
- SLC43A1 (solute carrier family 43 member 1)
- SLC7A11 (solute carrier family 7 member 11)
- SOS2 (SOS Ras/Rho guanine nucleotide exchange factor 2)
- SPIB (Spi-B transcription factor)
- SPTBN2 (spectrin beta, non-erythrocytic 2)
- SPTLC2 (serine palmitoyltransferase long chain base subunit 2)
- ST3GAL5 (ST3 beta-galactoside alpha-2,3-sialyltransferase 5)
- STX7 (syntaxin 7)
- TAF1C (TATA-box binding protein associated factor, RNA polymerase I subunit C)
- TBL2 (transducin beta like 2)
- TFAP4 (transcription factor AP-4)
- THRAP3 (thyroid hormone receptor associated protein 3)
- TM4SF20 (transmembrane 4 L six family member 20)
- TRIB2 (tribbles pseudokinase 2)
- TRIB3 (tribbles pseudokinase 3)
- TRIM29 (tripartite motif containing 29)
- TSC22D3 (TSC22 domain family member 3)
- TSC22D4 (TSC22 domain family member 4)
- TSHR (thyroid stimulating hormone receptor)
- TTC38 (tetratricopeptide repeat domain 38)
- VDR (vitamin D receptor)
- VEGFA (vascular endothelial growth factor A)
- VLDLR (very low density lipoprotein receptor)
- XIAP (X-linked inhibitor of apoptosis)
- ZER1 (zyg-11 related cell cycle regulator)
- ZNF609 (zinc finger protein 609)
- ZNF76 (zinc finger protein 76)
- ZNF768 (zinc finger protein 768)
- ZNF862 (zinc finger protein 862)

Decreased expression (100):
- ERN2 (endoplasmic reticulum to nucleus signaling 2)
- STRA6 (signaling receptor and transporter of retinol STRA6)
- WDR76 (WD repeat domain 76)
- LTC4S (leukotriene C4 synthase)
- SUZ12P1 (SUZ12 pseudogene 1)
- KREMEN2 (kringle containing transmembrane protein 2)
- ABHD17B (abhydrolase domain containing 17B, depalmitoylase)
- ID3 (inhibitor of DNA binding 3)
- ULBP2 (UL16 binding protein 2)
- KBTBD11 (kelch repeat and BTB domain containing 11)
- CYP26A1 (cytochrome P450 family 26 subfamily A member 1)
- FSTL3 (follistatin like 3)
- METTL2B (methyltransferase 2B, tRNA N3-cytidine)
- DIXDC1 (DIX domain containing 1)
- PRRG4 (proline rich and Gla domain 4)
- PDIA3 (protein disulfide isomerase family A member 3)
- SECTM1 (secreted and transmembrane 1)
- ADAM15 (ADAM metallopeptidase domain 15)
- NOCT (nocturnin)
- ELOVL4 (ELOVL fatty acid elongase 4)
- CAMK1 (calcium/calmodulin dependent protein kinase I)
- PDK1 (pyruvate dehydrogenase kinase 1)
- CENPQ (centromere protein Q)
- FAN1 (FANCD2 and FANCI associated nuclease 1)
- H2AC14 (H2A clustered histone 14)
- NPTX1 (neuronal pentraxin 1)
- TMEM209 (transmembrane protein 209)
- NT5E (5'-nucleotidase ecto)
- ZNF721 (zinc finger protein 721)
- FBXW12 (F-box and WD repeat domain containing 12)
- XRCC2 (X-ray repair cross complementing 2)
- ZNF137P (zinc finger protein 137, pseudogene)
- BRIP1 (BRCA1 interacting DNA helicase 1)
- ZNF204P (zinc finger protein 204, pseudogene)
- GATC (glutamyl-tRNA amidotransferase subunit C)
- SLC12A8 (solute carrier family 12 member 8)
- MINDY3 (MINDY lysine 48 deubiquitinase 3)
- HTR1E (5-hydroxytryptamine receptor 1E)
- TFF2 (trefoil factor 2)
- PGBD5 (piggyBac transposable element derived 5)
- SETD1A (SET domain containing 1A, histone lysine methyltransferase)
- SLC67A1-AS (SLC67A1 antisense RNA)
- PTK6 (protein tyrosine kinase 6)
- BPGM (bisphosphoglycerate mutase)
- ANKRD2 (ankyrin repeat domain 2)
- FA2H (fatty acid 2-hydroxylase)
- IRAK4 (interleukin 1 receptor associated kinase 4)
- PHEX (phosphate regulating endopeptidase X-linked)
- OPA3 (outer mitochondrial membrane lipid metabolism regulator OPA3)
- ACTL8 (actin like 8)
- SUV39H2 (SUV39H2 histone lysine methyltransferase)
- GINS4 (GINS complex subunit 4)
- OLFML2A (olfactomedin like 2A)
- KCTD7 (potassium channel tetramerization domain containing 7)
- ERCC4 (ERCC excision repair 4, endonuclease catalytic subunit)
- SLC2A6 (solute carrier family 2 member 6)
- MED18 (mediator complex subunit 18)
- TIMM50 (translocase of inner mitochondrial membrane 50)
- CLIC3 (CLIC family member 3)
- TH (tyrosine hydroxylase)
- ZDHHC14 (zDHHC palmitoyltransferase 14)
- H4C4 (H4 clustered histone 4)
- DRC9 (dynein regulatory complex subunit 9)
- ZNF652 (zinc finger protein 652)
- USP5 (ubiquitin specific peptidase 5)
- NIPAL2 (NIPA like domain containing 2)
- ACVR2B (activin A receptor type 2B)
- WFDC2 (WAP four-disulfide core domain 2)
- SPATA2L (spermatogenesis associated 2 like)
- CNGB3 (cyclic nucleotide gated channel subunit beta 3)
- B3GNT4 (UDP-GlcNAc:betaGal beta-1,3-N-acetylglucosaminyltransferase 4)
- PCDHB13 (protocadherin beta 13)
- PLXNA3 (plexin A3)
- STK4 (serine/threonine kinase 4)
- TRPV6 (transient receptor potential cation channel subfamily V member 6)
- CTRL (chymotrypsin like)
- NPY5R (neuropeptide Y receptor Y5)
- NPFFR1 (neuropeptide FF receptor 1)
- DCAF16 (DDB1 and CUL4 associated factor 16)
- NECTIN2 (nectin cell adhesion molecule 2)
- NPY1R (neuropeptide Y receptor Y1)
- EFNA3 (ephrin A3)
- C5AR2 (complement C5a receptor 2)
- LY6D (lymphocyte antigen 6 family member D)
- H4C6 (H4 clustered histone 6)
- MFSD11 (major facilitator superfamily domain containing 11)
- GMPR (guanosine monophosphate reductase)
- CAPN5 (calpain 5)
- FBXO31 (F-box protein 31)
- MBTPS2 (membrane bound transcription factor peptidase, site 2)
- ACSL4 (acyl-CoA synthetase long chain family member 4)
- JMJD4 (jumonji domain containing 4)
- HOXC10 (homeobox C10)
- SCAI (suppressor of cancer cell invasion)
- PRR14L (proline rich 14 like)
- PROCR (protein C receptor)
- TEP1 (telomerase associated protein 1)
- LINC03124 (long independently transcribed non-coding RNA 3124)
- IFIT5 (interferon induced protein with tetratricopeptide repeats 5)
- PLEKHF1 (pleckstrin homology and FYVE domain containing 1)
